Gene list: MGS1028 Murine C2C12 myotube 2h diff v 0h diff GSE16992
Species: Mus musculus
Database: Enrichr library SysMyo Muscle Gene Sets
Study: GSE16992
Set type: genes differentially expressed in disease samples or models against controls
Resource: http://sys-myo.rhcloud.com/

Down-regulated or lower (177):
Jun, Pcmtd2, Mavs, Fhip2b, Mllt10, Rilpl1, Pxk, Herpud1, Thap11, Prmt2ip, Id1, Ugcg, Trerf1, Zbtb8a, Neurl4, Rnf145, Pnp, Gm16536, Ccdc112, Zfp949, Ube2h, Klf6, Dok1, Xbp1, Bhlhb9,
Tstd2, Zfp512, Arrb2, Snx33, Yy1, Uhrf2, Insig2, Sos2, Zfhx4, Tmem268, Ddit4, Sesn1, Nmnat1, Lrrc75a, BC034090, Tamalin, Bcor, Hps4, Mettl3, Myf5, Zfp503, Smarcd2, Cebpb, Cxcl1, Hnrnpul2,
Id3, Chac1, Jade2, Clk2, Pomk, Cxxc5, Bmf, Zmynd8, Sting1, Pank1, Pygo2, Tmem177, Polr1has, Zim1, Zfp260, Fyco1, Zbtb4, Kcnn4, Gabarapl1, Rab20, Pik3ip1, Phlda1, Zcchc24, Zmat3, Bcl2l11,
Arrdc3, Eva1c, Zfp974, Spon2, Cstf3, Slc18b1, Spats2, Pgpep1, Nxpe3, Men1, Stat5b, Fam120b, Taok3, G0s2, H1f0, Tmt1a, Ubr2, Dhx57, 2310061I04Rik, Plekha2, Zfp7, Slc25a37, Sertad3, Itpripl2, Fbxl12,
Tor4a, Dlx1, Rhod, Zfyve1, Acap2, Bhlhe40, Sack1h, Ralgds, Narf, Myod1, Rnf135, Socs3, S1pr2, Ephb3, Ferry3, Spty2d1, Ampd3, Smad7, B3galnt2, Sirt4, Snai2, Tnrc6b, Cep170, Mettl4, Tbx1,
Lrrc42, Plekhg3, Card6, Dagla, Thap3, Phf21a, Cep95, Fam117a, Ier3, Senp7, Ccm2, Purg, Chd9, Nhsl3, Xpc, Apaf1, Pax7, Tfcp2, Gzf1, Pde4b, Kmt2e, Usp33, L3mbtl3, Egr1, Ezh1,
Yeats2, Oasl2, Josd1, Efna1, Wdr89, Zfp426, Rnf113a1, Hdhd3, Efna4, Fbxl5, AIM1, Oxnad1, Zbtb24, Zfyve21, Egr2, Klhl25, Lrsam1, Ythdc1, Cep19, L3hypdh, Hpgd, Terf2, Pdgfrb, Mtmr4, Fam110a,
Pgf, Taf4
